Organism: Homo sapiens
Source: Enrichr library LINCS L1000 Chem Pert Consensus Sigs
Set type: genes differentially expressed after treatment with a drug or compound
Resource: https://maayanlab.cloud/sigcom-lincs/#/Download

Up-regulated or higher (247):
MT1HL1, SLAMF7, DHRS9, KIF20A, FSTL1, AQP3, CDA, SPHK1, PNO1, RRAS2, SMURF2, KLF6, CASP7, PHLDA2, PTX3, ANXA1, HSP90AB1, APOBEC3B, LGALS1, MMP10, CENPF, CDC42SE1, GPR88, SLC9D1, HOMER2,
ZIC1, FHL2, MFSD12, ITGB3, SMYD2, PSMA7, CLIC1, DNAJA1, RGS4, MFGE8, MT2A, NVL, AIMP2, AP1S2, IER5, MT1E, PPP2R2A, CD27, PSTPIP2, MYBL1, ADORA2B, GLRB, PBK, PLAU, SERPINE1,
SERPINB6, EFNA5, LOXL2, COTL1, MS4A1, SMAD3, RHOC, PMEPA1, GLIPR1, HSPA8, SORBS2, KLRK1, SPP1, BIN1, KRT23, FOSL1, LAMC2, RAB32, CCN2, EMP1, CAP1, MICB, ENO1, MMP7, HSPH1,
NELL2, WNT5B, TM4SF1, NPRL2, ELF5, CXCL8, ACTA1, RBMS1, OGFRL1, XPNPEP1, DSC2, CRYAB, EBNA1BP2, CCN1, DNAJC7, KHDRBS3, RND3, CALML5, CNN3, IRAK1, EGR3, TEX30, PHLDA1, RIPK2, GAL,
TUBB2A, CAPN2, TCL1A, PLIN3, MT1M, KRT17, CD59, CD55, AURKA, KIF14, PLK2, SUV39H1, TRPS1, SLC4A4, KRT7, PF4, GRB10, PPA1, CDC20, S100A2, BAG3, CTSW, TACSTD2, CGA, PRKCA,
ADRB2, THOC7, KRT14, EREG, NT5E, HBEGF, NNMT, MAP7D1, DUSP3, RASGRP3, SAT1, DDX10, BTG3, BID, HSP90AA1, ATF3, SLC6A14, CDR2, DPP4, OSBPL3, HOMER3, RALB, SNX10, TEX10, CHST3,
PLAAT3, EIF2S3, SERHL2, MAST2, PFKP, PDZK1IP1, PLK1, IER3, WSB2, ITPR3, TRIP6, PPBP, LRRFIP1, ANPEP, ABCC4, MAFF, ALB, IFITM3, CD69, PEA15, DRAM1, ZDHHC6, ARSJ, TPM1, MT1H,
RARRES1, ALDH1A3, RNF19B, CD52, SAMD4A, CDKN1A, CHST11, KIF2A, PRR16, GABRP, F3, HMOX1, PODXL, MT1G, MKNK1, LIMCH1, ITGA5, DUSP5, YWHAZ, TAGLN2, CAST, ALCAM, ODC1, CHI3L1, HSPA6,
FOLR1, TRAPPC3, LPL, FGF13, LCP1, PRC1, DKK1, MGLL, GPRC5A, CAV2, KCNN4, ENC1, TUBA4A, TMEM158, SMAGP, EMC3, RELB, EMP3, EDN3, TP53BP2, ECPAS, ZYX, NRGN, FSCN1, S100A10,
TPM4, MRPS16, KRT81, TOMM20, STK17A, ARL6IP5, RBM34, THBS1, PDGFC, GABPB1, EN1, MICAL2, SDC2, JUN, SFN, COCH, SLC1A1, ACOT9, ADM, PLAUR, CDKN3, TNFRSF12A

Down-regulated or lower (248):
TCIM, MX2, PDCD4, SELENOP, C7, MYO5C, C1S, NR2F1, CXCL5, ALDH1A1, HPGD, CDK1, IGFBP5, RAI2, SERPINF1, CFI, TMEM106B, BGN, PPA2, ALDH3B2, UCP2, ELN, RAD51AP1, NCAM1, ETNK1,
IL1R1, MYCL, GPX3, HSD17B4, CLU, ENPP2, RGS5, CSTA, TPSAB1, CDH1, FGFR3, AQP1, COL14A1, MCM6, RARRES2, LMOD1, CADPS2, PRTN3, STON1, ADH1B, SELENBP1, SPG11, PLPP1, ALDH3A1, TCF4,
BAD, PLTP, IDH1, NBEA, RNF43, FABP6, TECR, NID2, C3, OSR2, MINPP1, EPHX1, MAOA, MEIS2, DPT, SFRP4, ZSCAN18, CST3, OLFM4, TP63, F5, CRISPLD2, JUP, RUNX1T1, MGP,
COL16A1, ACKR1, TCN1, TMEM135, PGD, JAM2, CPS1, GCLC, SPON1, MYH11, HILPDA, PPP1R3C, BCAT2, CFD, SMAD1, TM7SF2, PYCARD, CAMK2N1, GSTA4, SCPEP1, CDC42EP4, LYZ, EIF1AY, ID4, COL3A1,
TFF3, SRPX, CHEK1, KRT13, CYP4B1, PCNA, TSPAN13, FABP5, C2CD5, FIS1, PTGIS, CPNE1, CKB, ATP7B, GJA1, DTL, LRRC17, DACH1, OAT, GSTM3, PDCD6, SCAND1, AKR1B10, SPRY1, MBP,
AHCY, TESC, ESR1, ZBTB35, GALC, C1R, DHRS2, ABCB6, CREB1, HSPG2, WFS1, FBLN5, SYT1, MFAP4, AZU1, FBLN1, KYNU, SST, CYP4F3, UNG, DCN, NOTCH3, BTBD3, RPS4Y1, THBS2,
STXBP2, KCNK3, SKP2, ASPN, TOB1, PIK3C2B, TSPAN8, AGR2, SEMA3F, OLFM1, VWF, HLTF, NUMA1, TSPAN7, SORL1, ALDH2, SPARCL1, SCNN1A, COL15A1, CEP57, LGR4, ZKSCAN1, KLHDC2, BACE2, B4GAT1,
GULP1, LGALS3BP, TIAM1, NR0B1, COL21A1, GPX2, PLN, TM9SF3, AR, PTCH1, IGFBP2, CHEK2, MAGED1, PDGFRL, PBX1, HEBP1, DNAJC12, HADH, LUM, RAB40B, PDZRN3, IRS1, PLCXD1, TNS1, GALNT6,
PLEKHA5, SCAF11, AKR1C1, FCGBP, TOP2A, FXYD3, ANOS1, MFAP2, PVALB, RNF144A, COL6A3, DPYSL3, MYH10, AOC3, MAP2K6, CNN1, JAM3, EGFL6, EDNRA, ARMCX2, ZFPM2, SOBP, GPNMB, PLVAP, ZNF217,
DES, MTUS1, OGN, ASCL1, AKR1C3, COG2, NRCAM, IGF1, GAS1, CD93, MARCKSL1, KDM5D, AKR1C2, BBS1, AEBP1, BLNK, PEG3, MATN2, MXRA5, CPA3, ANXA9, ROBO1, HMGN3

Gene set: Oxibendazole
